Gene set: ethylene-thiourea
Species: Homo sapiens
Database: Harmonizome dataset LINCS L1000 CMAP Chemical Perturbation Consensus Signatures
Set type: small molecule perturbation
Association: gene-small molecule associations by differential expression of gene following small molecule perturbation
Measurement: gene expression by L1000 assay

Increased expression (6):
INPP4B WASHC4 ADH5 POLG2 CDCA4 ID4

Decreased expression (1):
- DHRS7 (dehydrogenase/reductase 7)
